Gene list: bepridil-2629
Species: Homo sapiens
Database: Harmonizome dataset CMAP Signatures of Differentially Expressed Genes for Small Molecules
Set type: small molecule perturbation
Association: gene-small molecule associations by differential expression of gene following small molecule perturbation
Measurement: gene expression by microarray

Increased expression (97):
- MOCS1 (molybdenum cofactor synthesis 1)
- ICAM1 (intercellular adhesion molecule 1)
- NOS1 (nitric oxide synthase 1)
- GADD45A (growth arrest and DNA damage inducible alpha)
- PARVB (parvin beta)
- NR4A1 (nuclear receptor subfamily 4 group A member 1)
- ZER1 (zyg-11 related cell cycle regulator)
- ATF3 (activating transcription factor 3)
- ST8SIA3 (ST8 alpha-N-acetyl-neuraminide alpha-2,8-sialyltransferase 3)
- PRELID3A (PRELI domain containing 3A)
- ZNF76 (zinc finger protein 76)
- FZR1 (fizzy and cell division cycle 20 related 1)
- MAFF (MAF bZIP transcription factor F)
- DLX2 (distal-less homeobox 2)
- ADAMTSL2 (ADAMTS like 2)
- USP34 (ubiquitin specific peptidase 34)
- INHBE (inhibin subunit beta E)
- FOSB (FosB proto-oncogene, AP-1 transcription factor subunit)
- FXR2 (FMR1 autosomal homolog 2)
- FGF18 (fibroblast growth factor 18)
- TIGD6 (tigger transposable element derived 6)
- CACYBP (calcyclin binding protein)
- ZFP36 (ZFP36 zinc finger CCCH-type)
- URB1 (URB1 ribosome biogenesis factor)
- MMP12 (matrix metallopeptidase 12)
- SPTAN1 (spectrin alpha, non-erythrocytic 1)
- TAFAZZIN (tafazzin, phospholipid-lysophospholipid transacylase)
- PPP5C (protein phosphatase 5 catalytic subunit)
- SPOCK1 (SPARC (osteonectin), cwcv and kazal like domains proteoglycan 1)
- RBM5 (RNA binding motif protein 5)
- TMEM53 (transmembrane protein 53)
- PREX2 (phosphatidylinositol-3,4,5-trisphosphate dependent Rac exchange factor 2)
- SOCS3 (suppressor of cytokine signaling 3)
- KLF6 (KLF transcription factor 6)
- GFER (growth factor, augmenter of liver regeneration)
- DUSP1 (dual specificity phosphatase 1)
- RELB (RELB proto-oncogene, NF-kB subunit)
- HSD17B14 (hydroxysteroid 17-beta dehydrogenase 14)
- TNFRSF8 (TNF receptor superfamily member 8)
- ELAVL2 (ELAV like RNA binding protein 2)
- MBD2 (methyl-CpG binding domain protein 2)
- NR4A2 (nuclear receptor subfamily 4 group A member 2)
- VEGFA (vascular endothelial growth factor A)
- NBL1 (NBL1, DAN family BMP antagonist)
- CHAC1 (ChaC glutathione specific gamma-glutamylcyclotransferase 1)
- MAP2K5 (mitogen-activated protein kinase kinase 5)
- SLC1A4 (solute carrier family 1 member 4)
- ARC (activity regulated cytoskeleton associated protein)
- ISG20 (interferon stimulated exonuclease gene 20)
- SASH1 (SAM and SH3 domain containing 1)
- MYL10 (myosin light chain 10)
- PMAIP1 (phorbol-12-myristate-13-acetate-induced protein 1)
- PPP1R15A (protein phosphatase 1 regulatory subunit 15A)
- SHANK2 (SH3 and multiple ankyrin repeat domains 2)
- EGR1 (early growth response 1)
- CYP4F8 (cytochrome P450 family 4 subfamily F member 8)
- ALDH1L1 (aldehyde dehydrogenase 1 family member L1)
- FOS (Fos proto-oncogene, AP-1 transcription factor subunit)
- GEM (GTP binding protein overexpressed in skeletal muscle)
- IRS2 (insulin receptor substrate 2)
- CYP7B1 (cytochrome P450 family 7 subfamily B member 1)
- WDR59 (WD repeat domain 59)
- SAV1 (salvador family WW domain containing protein 1)
- SPATA1 (spermatogenesis associated 1)
- ZNF778 (zinc finger protein 778)
- ZNF696 (zinc finger protein 696)
- NR4A3 (nuclear receptor subfamily 4 group A member 3)
- NLE1 (notchless homolog 1)
- FOSL2 (FOS like 2, AP-1 transcription factor subunit)
- BCL2L1 (BCL2 like 1)
- HDAC11 (histone deacetylase 11)
- JUN (Jun proto-oncogene, AP-1 transcription factor subunit)
- CYP2C9 (cytochrome P450 family 2 subfamily C member 9)
- BHLHE40 (basic helix-loop-helix family member e40)
- PRUNE2 (prune homolog 2 with BCH domain)
- PLCB1 (phospholipase C beta 1)
- DIMT1 (DIM1 rRNA methyltransferase and ribosome maturation factor)
- PDE4DIP (phosphodiesterase 4D interacting protein)
- DUSP2 (dual specificity phosphatase 2)
- OASL (2'-5'-oligoadenylate synthetase like)
- FBLN1 (fibulin 1)
- IER2 (immediate early response 2)
- CUL7 (cullin 7)
- SLCO4C1 (solute carrier organic anion transporter family member 4C1)
- PCOTH (prostate and testis expressed opposite C1QTNF9B and MIPEP)
- TNFAIP3 (TNF alpha induced protein 3)
- PML (PML nuclear body scaffold)
- DDIT4 (DNA damage inducible transcript 4)
- MAPK8 (mitogen-activated protein kinase 8)
- HOXA10 (homeobox A10)
- LRP12 (LDL receptor related protein 12)
- SPAG8 (sperm associated antigen 8)
- BORCS6 (BLOC-1 related complex subunit 6)
- ABCB6 (ATP binding cassette subfamily B member 6 (LAN blood group))
- LAMC2 (laminin subunit gamma 2)
- LPIN1 (lipin 1)
- NFKBIA (NFKB inhibitor alpha)

Decreased expression (97):
ACVR2B, ALS2CL, ARID4A, BMP4, C22orf46P, CAPN5, CCNJ, CEBPA, CERK, CNNM1, CRYBB2P1, CST6, CTDP1, DCAF17, DCK, EFNA3, EHMT1, EMSY, EXOC5, FAAP24, FBXO22, FBXW7, FMO4, GEMIN8, GLI3,
GNL3LP1, GTF2I, HERC6, HGSNAT, HOMER2, HOXC10, HTR1E, IFI35, IFT22, INO80D, IRAK4, KYAT1, LGALS3BP, LHX1, LIN7A, LINS1, LOC390998, LRRC61, LY6G6C, MAMLD1, MAPK12, MBTPS2, MED9, MFAP2, MRM1,
NALF2, NEK11, NKX3-2, NME6, NPFFR1, ODF2, OR7E156P, OR7E47P, PDIA3, PDP1, PIGH, PITPNM1, PLEKHO2, PRICKLE3, PTP4A3, PYCR3, RIBC2, RNASEL, RNF123, RNF170, SERPINA5, SFT2D2, SIRT6, SLC16A6, SLC68A1,
SLC8B1, SNAI2, SOWAHC, THRAP3, TICAM1, TIMM17B, TPST2, TRAPPC14, TTC23, TUT1, UGGT2, USB1, VASH1, VGF, ZMYM1, ZMYM3, ZNF205, ZNF324, ZNF43, ZNF574, ZNF675, ZSCAN31
